Organism: Homo sapiens
Source: Enrichr library Gene Perturbations from GEO
Set type: genes differentially expressed after knockdown, knockout, mutation or overexpression of the named gene
Resource: http://www.ncbi.nlm.nih.gov/geo/

Up-regulated or higher (163):
CNNM3, DHCR24, PLK2, TMEM183A, ROGDI, ISG15, TPRG1L, SNX15, H2BC6, EIF4EBP2, CNN2, AFG3L2, SLITRK5, CAMK1D, ZNFX1, LOC100507025, PPP3CB, H2AC11, TET1, H2BC8, TNFAIP3, MBOAT1, MC1R, NR3C2, MAP2K3,
H2BC4, CCDC102A, ABCD2, GNAL, SLC16A2, ADCK1, HHIP-AS1, HTT, COL1A1, LOC100506979, IFI30, OLFML2A, RITA1, CORO2B, H2AC19, ANKRD33B, INSIG1, OTUB1, BIK, PMPCA, IL7, TFPT, LOC100510356, DYNLRB1, PRRT3,
LOC158402, TFPI2, H3C10, ENC1, GLIS2, SLC22A4, LOC100506076, UAP1L1, IFI35, ATP6V0C, SLC12A5, NUAK2, BCL9L, SATB1, NKIRAS2, MED24, CTSA, PIERCE1, H2AC7, PPP6C, SCG5, H2BC5, SGK3, SMAD7, ENTREP2,
CIC, FBXW9, GNAI2, H2AC6, MYL9, AQP11, LOC100505712, KBTBD8, TMEM38A, COG7, MRPS7, MAP2, ENDOG, LOC100506922, NEXN, ID2B, CSRNP1, RGS2, ATG14, TMED4, NELFA, ITPKA, MRPS23, LIN7B, SKIDA1,
HMGCR, CBLN2, ALG9, THSD7A, CALB2, RALYL, ADM, LENG1, BDH2, TBC1D17, ABCC6, CPTP, NOG, RNASEL, ADRM1, GFPT2, CFAP299, SLC25A17, AHRR, TRIM6, BCL9, CDC42SE1, NKX3-2, PLPPR2, H2AC8,
SLC39A13, SETD1B, TMEM150A, NEU1, PCDHB10, DUS1L, NUAK1, WASF3, ID2, LOC100507248, IFIT1, RILPL2, TTYH3, C2CD2, TRPV1, SLC43A2, PCED1B, H1-2, LOC100507165, SLC26A6, TGFBI, ULK1, CXXC4, ANKRD46, ST3GAL5,
UNC119, NECTIN2, ZYX, PIP5K1C, TGIF2, KBTBD7, TBC1D13, TEAD3, TRIM16, NUDT19, HSD17B10, TRIM74, LGALS3BP

Down-regulated or lower (437):
ADAT1, ADCK2, ADD3, ALDH1L2, ANKRD20A5P, ANLN, ANTXR2, ANXA1, AP1S2, ARHGAP11A, ARHGAP19, ARHGEF2, ARL14, ASNS, ASPM, ATF4, ATP6V0E2-AS1, ATP6V1E2, BCAT1, BIRC5, BLID, BLM, BLOC1S1, BMAL2, BORA,
BRCA2, BRCC3, BTBD1, BUB1B, C14orf39, C4orf46, C5, CASP7, CBS, CCDC15, CCDC167, CCNA1, CCNA2, CD163L1, CD55, CD59, CDC45, CDC6, CDCA3, CDCA8, CDK1, CDK2, CDKN3, CDS2, CDV3,
CEBPB, CEBPG, CENPA, CENPE, CENPK, CENPL, CENPO, CENPQ, CENPU, CEP128, CEP19, CEP55, CERS2, CHAC1, CHAF1B, CHGB, CHKB-DT, CIP2A, CKAP2L, CKS1B, CLDN1, CMTM7, CNIH3, CNN3, COA4,
COL13A1, COMTD1, COP1, COQ2, CORO1C, CPD, CREB3L4, CRYBG1, CTH, CYB561A3, CYB5R3, DCLRE1A, DDIAS, DDIT3, DDIT4, DEPDC1, DEPDC1B, DHX8, DLEU1, DLGAP1-AS2, DLGAP5, DMXL1, DNAL4, DOLPP1, DPYSL3,
DSG2, DTD2, DTL, DUSP6, DYNLT3, E2F8, EEF1AKMT3, EGR1, EIF2S1, EIF3A, ELF4, EMP1, EPR1, ERCC6L, ERMP1, ESPL1, EXO1, FAABTP, FADS1, FAM177A1, FAM20B, FAM86B1, FANCE, FANCI, FBXO43,
FECH, FIRRM, FKBP1B, FKBP2, FLJ42351, FOSL1, FPGS, FUT8-AS1, G0S2, GADD45A, GARS1, GEMIN5, GGH, GIPC1, GLTP, GMCL1, GNL2, GOT1, GPAT3, GPR19, GPRC5A, GXYLT1, H2AZ2, HAUS7, HAX1,
HDDC3, HDHD2, HEATR5A, HJURP, HK2, HMBS, HMMR, HPCAL1, HSD17B6, ICAM3, IFNAR1, IFT70A, IL13RA2, ILF3-DT, INAFM2, IQGAP1, IRAK4, ITGA10, ITGB1, JDP2, KDM5A, KDM7A, KIAA1191, KIF14, KIF15,
KIF18B, KIF2C, KISS1R, KNTC1, KRT15, KRTAP2-3, LAMB3, LAMP3, LINC00294, LINC00467, LINC00526, LINC00973, LINC01003, LINC01123, LMNB1, LOC100287572, LOC100287696, LOC100505727, LOC100505956, LOC100506325, LOC100506748, LOC100506797, LOC100506847, LOC100507054, LOC283357,
LOC283861, LOC340340, LOC400099, LOC401068, LOC646903, LOC729088, LOC729680, LOC81691, LONP1, LONRF1, LOXL1-AS1, LRP11, LRP8, LRRIQ3, LSM1, LSM4, LSR, MAFF, MAGI2, MAK16, MAP1B, MARS1, MASTL, MCM10, MCM6,
MCM7, MDC1, ME2, MED21, MELK, METTL8, MGME1, MIR100HG, MIR17HG, MIR9-2HG, MKI67, MLH1, MMP1, MND1, MNS1, MOB1A, MOCOS, MRFAP1L1, MSRA, MSTO1, MTFP1, MTHFD2, MTMR4, MXI1, MYDGF,
MYH10, MYO1C, NABP1, NCAPG, NCAPG2, NCAPH, NCBP2AS2, NDC80, NEK3, NEMP1, NET1, NEURL1B, NFIB, NIBAN1, NOLC1, NRIP3, NT5C, NT5E, NUF2, OGFRL1, OLMALINC, ORC6, OVOS2P, PAXIP1-DT, PBK,
PCK2, PFKFB3, PFN2, PHGDH, PIGA, PIGM, PIGV, PIGW, PIMREG, PKN1, PLAUR, PLIN3, PLOD1, PMAIP1, POC1A, POGLUT3, POLA1, PRC1, PRIM1, PRKX, PRRX1, PSAT1, PTENP1, PTP4A1, PTTG1,
PTTG3P, PTX3, PXDN, PYCR1, R3HCC1, RAB11FIP5, RAB27A, RAB39B, RABL3, RAC3, RACGAP1, RAD51AP1, RAD54L, RAI14, RBFOX2, RBM3, RBM8A, REEP4, REXO4, RMI1, RMI2, RNASE4, RNF220, RPL7L1, RRM2,
RSAD1, RUMY4, RUNDC3B, SAMD13, SAPCD1, SARS1, SDCBP, SELENOW, SENP2, SEPTIN7-DT, SERINC5, SESN2, SETD7, SFR1, SGPL1, SH3BGRL2, SH3TC2, SHCBP1, SHMT2, SINHCAF, SKA1, SLC1A4, SLC20A1, SLC3A2, SLC50A1,
SLC7A11, SLC7A5, SLK, SMAGP, SMC4, SMCO4, SMIM10, SNRNP40, SNX30, SOWAHC, SOX9, SPAG5, SPC25, SPHAR, SPP1, SPRY2, SRPX, SS18, STAG3, STARD7, STC1, STC2, STGC3, STIL, SUN3,
SWI5, SYPL1, TAF5, TALDO1, TAX1BP3, TCF19, TEDC1, TK1, TMBIM1, TMEM116, TMEM158, TMEM17, TMEM268, TMEM41A, TMEM45A, TMPO-AS1, TNFRSF21, TNFRSF6B, TPK1, TPTE2P2, TRABD2A, TRAM2-AS1, TREX2, TRIB3, TROAP,
TSR3, TTK, TTPAL, TWNK, TXN, UBALD2, UBE2C, UBE2Q2, UBE2S, UBL7-DT, UHRF1, UNG, UPP1, USP37, VGF, VLDLR, VLDLR-AS1, WASF2, WDFY1, WDHD1, WDR45, WDR76, YRDC, ZDBF2, ZDHHC23,
ZEB1-AS1, ZFAND1, ZFP69B, ZFP91, ZNF239, ZNF268, ZNF271P, ZNF559, ZNF572, ZNF781, ZNF788P, ZWINT

Gene set: RBP2 KD human GSE41443 sample 3028
Study: GSE41443
